Carboplatin-14 mg/kg in Saline-Rat-Liver-3d
Rattus norvegicus, Enrichr library DrugMatrix

Set type: genes differentially expressed in rat or human cells and tissues after a compound
Resource: https://ntp.niehs.nih.gov/drugmatrix/

Up-regulated or higher (280):
Abcb11, Abhd14b, Acaa2, Acad8, Acadm, Acyp1, Adi1, Agxt2, Ahcy, Akr1a1, Akr7a3, Alad, Alb, Anpep, Apoa1, Apoa2, Asgr2, Tat, Atp5mc1, Atp5mc2, Atp5pb, Azgp1, Baat, Babam2, Bkgd,
Bri3, Bsg, Btf3, Bzw1, C13h1orf115, C18h18orf32, C1qbp, Ca5a, Calm2, Ccdc12, Cd14, Cdc42, Cdo1, Cela1, Cept1, Ciapin1, Cisd1, Cldn3, Clns1a, Clpx, Cmbl, Col18a1, Cops4, Cops9, Cox14,
Cox5a, Cox7a2l, Cpq, Cpt1a, Creg1, Csad, Cstb, Cth, Ctsf, Ctsh, Cyb5a, Cyp2a2, Cyp2c11, Cyp2c22, Cyp3a18, Dctpp1, Dcxr, Ddc, Ddx1, Depp1, Dhrs1, Dhtkd1, Dio1, Dnase1l3, Dpyd,
Dram2, Egfr, Eif2s1, Ephx1, Ephx2, Erp29, Ethe1, Fads1, Farsb, Fmo1, Fmo5, Ftcd, Fzd5, G6pc1, Gadd45gip1, Gamt, Gars1, Gc, Gchfr, Gjb1, Gnmt, Grpel1, Gsr, Gsta2, Gstm1,
Haao, Hadh, Hao2, Hcfc1r1, Herpud1, Hoga1, Hp, Hprt1, Hrg, Hsd17b6, HSD3B, Htra1, Inmt, Itih3, Itpa, Ivns1abp, Jagn1, Kansl2, Khk, Pnp, Kmt2b, Kynu, Lage3, Lamtor1, Ldha,
Ldhal1, Lias, Lrp1, Lrp11, Lypla2, Macroh2a1, Maob, Marchf6, Mat1a, Mat2b, Mbl1, Mcee, Mdh2, Micos10, Mpc1, Mpst, Mrpl15, Mrpl16, Mrpl17, Mrps23, Mrps25, Mrps33, Mrps7, Msrb1, Mtarc1,
Mtarc2, Mtch2, Ncln, Ndufa5, Ndufaf8, Ndufb11, Ndufb8, Ndufs7, Nedd8, Nfe2l2, Nipsnap1, Nqo1, Nr0b2, Nr1h4, Nr1i2, Nrep, Nubp1, Nupr1, Osbpl9, Pbld1, Pccb, Pef1, Pemt, Pfdn1, Pfdn5,
Pgam1, Phb2, Pigr, Pigu, Plbd2, Plg, Pmvk, Pnpla2, Pnrc1, Pc, Pold4, Polg2, Pon1, Ppif, Proc, Psma6, Psmb10, Psmb7, Psmd3, Psmd9, Psme1, Pttg1ip, Pxmp4, Rab11a, Rack1,
Rbp1, Rdh16, RGD1561181, RGD1564906, RGD1565889, Rheb, Rmnd5a, Rnd2, Rnf5, Rnf8, Rpl10, Rpl10a, Rpl12, Rps10, Rps15, Rps19, Rps6, Sar1b, Sc5d, Sds, Sec11a, Sec22b, Selenbp1, Selenof, Serp1,
Serpina10, Serpind1, Shmt2, Sigmar1, Slc16a1, Slc22a1, Slc22a18, Slc22a7, Slc25a33, Slc37a4, Slc39a4, Slc66a2, Spp2, Srsf5, Ssna1, Ssr2, Stac3, Stmp1, Stradb, Stt3b, Sult1e1, Tarbp2, Timm23, Tmed10, Tmed2,
Tmem14c, Tmem205, Tmem256, Tmem50a, Tmem97, Tmt1a, Tns1, Tprg1l, Trappc6a, Tsku, Ttc1, Tubb4b, Txn1, Ube2b, Ubl4a, Ugdh, Ugt2b15, Upb1, Uqcrc2, Urah, Use1, Usp5, Vdac2, Vps25, Vps29,
Wbp2, Wdr12, Wfdc2, Yipf1, Zfand6

Down-regulated or lower (320):
A2m, Aadat, Acaa1b, Acadl, Acads, Acat1, Acly, Acox2, Acsl1, Acss2, Acta2, Adh1c, Adhfe1, Adora3, Adtrp, Agt, Aif1, Aifm1, Ak2, Akr1c14, Akr1c3, Aldh3a2, Aldh6a1, Amfr, Ang,
Ankrd13c, Aox1, Apoc1, Apoe, Apoo, Arg1, Arl8b, As3mt, Asgr1, Asic3, Atf3, Atp5f1a, Atp5f1c, Atp5mc3, Atp5mf, Avpr1a, Bach1, Bckdhb, Btg2, C1qb, C1s, C3, C4bpa, C4bpb, C9,
Ca3, Cavin3, Ccdc126, Ccl6, Cct2, Cd302, Cdc50a, Cdh1, Cebpa, Ces1c, Cfi, Chchd3, Chka, Chpt1, Churc1, Clta, Comt, Cox7b, Cp, Cyp1a2, Cyp2c6, Cyp2e1, Cyp3a23-3a1, Cyp51, Decr1,
Dgat2, Dhrs3, Diaph1, Dnajc3, Dstn, Dynlt3, Ebp, Echs1, Eci3, Eef1b2, Eef1g, Eif3h, Emc3, Enpp3, Etfb, Ets2, Faap24, Fabp1, Fads2, Fah, Fahd2a, Fam120a, Fam162a, Fbp1, Fbxw5,
Fetub, Fgb, Fmo3, Fth1, G0s2, Gabarap, Gch1, Gclc, Gdf15, Ghdc, Gk, Gldc, Glod5, Glul, Grhpr, Gsta3, Hacl1, Hal, Havcr1, Hdip1, Hhex, Hibadh, Hmga2, Hmgb1, Hmgcs1,
Hmgn1, Hnrnpk, Hnrnpm, Hsbp1, Hsd17b10, Hsd17b12, Hsd17b2, Hspa5, Hspa8, Hspe1, Hypk, Icam1, Idi1, Ier2, Ifrd1, Inhbe, Ip6k1, Ipo7, Irf2bpl, Itih4, Jun, Kank1, Kcna2, Kdelr2, Kmo,
Lamp2, Lcat, Lcn2, Lgals8, Lipc, LOC120101643, LOC120102456, Ltap1, Lypla1, Man1a1, Manf, Map2k5, Memo1, Mgat3, Mgst1, Mif, Mrpl27, Mrpl41, Mrps16, Mrps28, Mrps5, Msmo1, Mvd, Mxd4, Myd88,
Napa, Ncl-ps1, Ndfip1, Ndufa3, Ndufb10, Ndufb5, Ndufb7, Ndufs2, Ndufv2, Net1, Ninj1, Nlgn2, Nme2, Nop10, Nos2, Nptxr, Nsdhl, Nudt4, Oaf, Orm1, Os9, Osgin1, Otc, P4hb, Pabir1,
Pacc1, Pah, Pcbp1, Pck1, Pdcd2, Pdia3, Pdia4, Pecr, Perp, Pex13, Pgap6, Pgrmc1, Plaat3, Plau, Pon2, Popdc2, Ppa1, Ppcs, Ppp2cb, Ppp4r3a, Prelid1, Prkd3, Prph, Psenen, Psma5,
Psmb3, Psmb4, Psme2, Pts, Pxmp2, Rab29, Rai14, Ran, Ranbp9, Rarres2, Rbbp7, Rbis, Rbm25l1, Rbm8a, RGD1565157, Rida, Rnase4, Rnaset2, Rnf130, Rnf26, Rpl18, Rpl23, Rpl29, Rpl32, Rpl35a,
Rpl39, Rps11, Rps17, Rps3a, Rps5, Rps8, S100b, Scp2, Sdc2, Secisbp2l, Selenow, Serpina3c, Serpina3m, Sert1, Slc25a30, Slc27a2, Slc38a4, Slc8a2, Slpi, Smpdl3a, Snrpel1, Snw1, Sod1, Son, Sqor,
Srd5a1, Ssr3, St3gal6, Sts, Suclg1, Sult1a1, Sult2a1, Swi5, Sypl1, Tacr1, Tcp1, Tgoln2, Tm4sf4, Tm9sf2, Tmem135, Tmem150a, Tmem176a, Tmem183a, Tnfsf12, Tollip, Tpsb2, Tpt1, Trim28, Tsc22d1, Tspan31,
Txnip, Ube2f, Ubl3, Ugp2, UGT1A6, Uqcrh, Vegfa, Vkorc1, Vmp1, Vps51, Vtn, Washc3, Wbp1l, Wsb2, Yars1, Ybx1, Ybx3, Zc3h15-ps3, Zfp36l1, Zfp638
